Organism: Homo sapiens
Source: Enrichr library LINCS L1000 Chem Pert
Set type: genes differentially expressed after treatment with a drug or compound
Resource: https://clue.io/

Up-regulated or higher (20):
ABCA1 AKR1C3 ALOX5 BHLHE41 CXCL5 DDIT4 DDX3Y ERAP1 GATM GPM6A IGHD IGL KDM5D POU2AF1 PPP1R3C RAB21 RPL37A RPS4Y1 SERPINE2 TSPAN8

Down-regulated or lower (24):
TPM4, TARP, FZD7, MALL, TSPAN4, EPAS1, PHLDA2, PTGER4, CDKN1A, SPINK2, HMGCS1, IGFBP7, XIST, CKB, RND3, FERMT2, MAFF, HSPA8, IER3, ATF3, CCN1, FOSL1, CST7, HMOX1

Gene list: LJP005 BT20 3H-vemurafenib-10
